Organism: Homo sapiens
Source: Enrichr library LINCS L1000 Chem Pert
Set type: genes differentially expressed after treatment with a drug or compound
Resource: https://clue.io/

Up-regulated or higher (114):
ABCB6 ABCF2 ABI2 ACTG1 ADCY3 ADCY9 AFF1 ALDH1L1 ANXA2P1 ANXA2P2 AOX1 APMAP APOF ARHGEF18 ASPN ATP2B1 ATP2B3 ATP6V0E1 BABAM2 BCL7C BMAL1 BTBD2 C5 CADM4 CAPN10
CARTPT CAV2 CBLL1 CCHCR1 CCKBR CCND2 CDC14B CDK12 CEBPD CFH CFLAR CLASP2 COL4A3 COPS7B COPS8 CRH CRTAP CTAGE11P DDB1 DEFB1 DMRT1 DNMT1 DST DTX2 EI24
EIF3J EIF4G3 ELP4 ENPP1 ENTREP3 ETV2 EYA2 FBXO24 FBXO9 FERMT2 FRS2 GABBR2 GALNT10 GAR1 GBE1 GJD2 GNAI2 GNAI3 GNG5 GPER1 GRIK1 H2BC4 H2BC8 HAVCR1 HEATR1
HIGD1B HIGD2A HLA-DRA HSPA1L HTR5A IFNGR1 IGHM INF2 INTS9 KBTBD11 LETM1 LINC03124 LSM14A MARS1 NPHP4 NPM1 NPR2 NPY OR10J1 PAGR1 PKP3 PLPBP PNP PRR14 RAD50
RTN3 SDHAF3 STK10 TAF1A TAF1D TAX1BP1 TBC1D1 TM4SF1 TMEM230 TRIM13 TSKU VAMP2 ZNF821 ZNF83

Down-regulated or lower (156):
ACOT13, ACTB, ACTR5, ADAM5, ADAMTS2, ADCY1, ADGRA2, ADGRE3, AGGF1, AGRN, AKR1B1, AKR1C1, ALAD, ALDH6A1, ALOX12, ALOX12B, ALX3, AMBRA1, AMD1, AMH, ANKRD36BP2, ANXA5, APP, AQP1, ARF1,
ARFRP1, ARHGAP35, ARID1A, ARL1, ARSB, ASGR2, ASNS, ATG4B, ATP6V1D, ATP8B4, AURKA, BACH1, BCKDK, BCL6, BCLAF1, BZW1, C7, CACNG1, CACNG2, CBLB, CCND2, CCNF, CCT6B, CDC16, CDHR5,
CDKL5, CDV3, CELSR3, CEP85, CES3, CETN3, CHAT, CHMP1B, CHRNA4, CHST3, CIAO3, CLDN7, CNOT4, CNTRL, COASY, COBLL1, COL4A6, COL5A1, COX5B, DCAKD, DDX17, DEGS1, DEPDC5, DLEC1, DMD,
DPF2, DPP6, DSCC1, DUSP3, EED, EGFR, EIF4EBP1, EPB41L1, EPS8L2, FAM13A, FAM149A, FAM215A, FBXW4P1, FGF18, FGFR3, FOLH1, FOXJ3, FUBP1, FXYD3, GABRG2, GATA3, GFI1B, GGTLC2, GIP, GNAS,
GNB3, GPAA1, GPLD1, GPX7, GRIA3, GTPBP4, GUCY1A2, H2AC8, HAL, HLA-DRA, HMGCS1, HROB, HTR3A, ICMT, IFNA2, IKBKE, IL1B, JMJD6, KCNJ12, KDELR2, KHDC4, LAGE3, LDAH, LSR, MYBL2,
NALF2, NENF, OXCT1, PHKB, PLXNA1, PRKACA, PRPF18, PSME2, PTGDR2, PTPRC, PXN, QTMAN, RAB31, RFX5, RPN1, SACK1E, SATB1, SH3BP5, SIKE1, SINHCAF, SSTR3, STAT5B, TIMM17B, TNIP1, TOR1A,
TRAM2, UBE3C, UTP25, WASF3, WNT6, ZC2HC1C

Gene set: CPC001 HCC515 24H-pi 828-10.0
